# pulmonary sarcoidosis DOID-13406 human GSE16538 sample 916

Organism: Homo sapiens
Source: Enrichr library Disease Perturbations from GEO
Set type: genes differentially expressed in disease samples or models against controls
Resource: http://www.ncbi.nlm.nih.gov/geo/

Up-regulated or higher (423):
CSTF2T, CCL3, BTN3A3, GZMA, BPIFB1, PSMB9, GNG11, WDFY1, SLAMF8, GZMK, DCANP1, GPR34, PLSCR4, CD48, ITK, PRF1, LRCH2, SNX16, CRISP2, SMURF2, FAM217B, AIM2, PTPRB, ZBTB21, SACS,
CT45A3, DLEU2, RSBN1, CMTR2, IL7, LOC100510495, PEG3, ITGB3BP, MARCKS, CHI3L1, TMEM140, UBE2D1, CYYR1, KCTD12, ID2B, PRKAR2B, FAM81B, TSLIG3A, FGL2, LIFR, DYNLRB2, CSF2RB, NEK7, PLEKHF2, CYP27B1,
CXCL14, GIMAP6, NLRC5, ZNF292, RESF1, RFLNB, TFEC, CT45A1, HIF1A, EOGT, PDE4B, FDCSP, P2RY12, GZMB, GREM1, NFE2L3, TM4SF18, ITM2A, KCTD3, KLRC1, TNFSF10, LOC100134445, ARRDC3, AGPAT5, RASSF3,
CTHRC1, ZNF521, FPGT, FBXL3, CRIM1, FGFBP2, TUBB1, IL1B, PLXNC1, DEK, GBP2, PRIMPOL, ZNF217, GJB2, PCP4, RASGRP1, LOC100506582, CDH11, KCNT2, FYB2, SAMTOR, SLC39A10, CPOX, FAM162B, COL4A1,
IL15, SLITRK6, ERV3-2, PLA2G7, COXFA4L3, EGFL6, TIPE1, SEMA3C, GABRP, THAP12, IGSF6, CCL19, ST8SIA4, PLAGL1, DNAJC5B, GCH1, STAG2, RTP4, PLEK, ACOD1, CD1B, CCL5, CX3CR1, AADAC, CXCL13,
GPAT3, PPP1R12A, SNTN, CAPS2, LOC100132891, ENPP2, PLCXD3, CDKN1B, CLDN8, ARMCX1, DNAJB14, EDNRB, PJA2, CCR5, ABCB10, ADAMDEC1, CENPQ, NKG7, DAPK1-IT1, MICU3, MMP12, UBD, SEMA3G, BTG1, LY96,
CCL20, RCSD1, FAT4, KANSL1, ZEB1, ZHX1, KLRF1, ROBO1, CDH5, LXN, GPR18, BMI1, SPMIP6, HACE1, TRAT1, CCL4, GBP1, ASPN, OTUD6B, TNFSF13B, IL32, GPNMB, PRKACB, GPR171, FMO2,
ADGRL4, FRZB, RASA2, PPP1R16B, GIMAP2, VCAM1, RAB33B, MIR30C2, VGLL3, CCNG1, FRG1BP, TRIL, DMXL1, CXCL11, CAPSL, BPIFA1, TENT2, LTF, ARHGAP15, NRN1, KL, ESM1, ZEB1-AS1, GASK1B, CDKN2AIP,
ZNF302, CXCL9, BASP1, TMCC3, CD2, LRIF1, SLC28A3, P2RY14, FCGR2B, PLAG1, LAP3, CD14, TMSB15A, CCDC102B, MAP4K3, LOC283357, SRGAP2C, FRMD6, CILP, TMEM100, H2AC6, ADGRG7, EIF1AX, SULF2, KLRB1,
GSDME, TMEM255A, THAP1, GUCY1A2, GBP4, ANKRA2, LGALS2, S1PR1, HEATR5A, NCF1C, GPC6, CALHM6, RNF182, ARGLU1-DT, SOSTDC1, ATG4C, HCP5, SPP1, DKK2, MARCKSL1, CXCL10, RGS18, PTGDS, ZFPM2, MMP10,
CCR2, THSD7A, CORO1A, CLEC10A, IFIT2, HPGD, GIMAP8, SLAMF7, ANKRD46, NLRC3, BAALC, KCNJ2, IFNG, LRRN3, UHMK1, SGIP1, ZBED8, PHACTR2, MMRN1, MAP3K7CL, CP, FMR1, HTRA4, XCL2, SGTB,
TRBC1, OXTR, TMEM47, LINC00622, ANKRD12, DDX60, FCN1, GBP5, DCK, LINC00968, ZNF267, HAUS3, WDR11, GIMAP7, EDIL3, FOXF1, POSTN, CDH13, MCTP1, TMEM45A, LYZ, TRMT13, CD93, CHST9, ZNF667-AS1,
SPIN4, MMP1, RAPGEF4, THEMIS, RB1CC1, FBXO30, LOC100507486, CLEC2B, TMEM263, MORC3, TAP1, AP1S2, IDO1, RBMXL1, LINC00597, H3C10, IFI44L, LY75, VNN1, TNFAIP6, DNAAF2, LYPLA1, NETO2, FZD7, ADGRL2,
CTSK, HHEX, MARCHF1, FMO3, LOC100507557, EFNB2, SOS1-IT1, UBQLN2, CD200, SH3GL2, GIMAP4, SLC6A4, TMEM123, BIRC3, PSIP1, GAS2, ANKRD22, IL33, MSMB, PRRG1, METTL18, TYRP1, EGR2, NRIP1, LOC285628,
TGFBR3, TCF4, RNF138, C1orf54, SIGLEC10, FAM216B, QPCT, NAP1L3, ZC3H12D, CIMIP1, OLFML2A, ITGA4, GIMAP1, SATB1, SOX7, SIRT1, GIPC2, LINC02880, FYB1, BBS10, ARID4A, TSPYL5, CCL8, MIR155HG, ECRG4,
SERPINB3, ZNF654, CETP, TMEM87B, IL2RB, ZBTB41, DACH1, APOL3, HSD11B1, NNT-AS1, TMEM200A, SULF1, MMP9, SLC16A14, STAT1, GNLY, KLF10, AOAH, CXCL6, NPR3, PROM1, PCDHB10, PPIP5K2, KBTBD7, SMNDC1,
EVI2A, FAM13C, FLJ35700, BTN3A2, RXFP1, SNX10, GRAMD1C, LCORL, HECW2, CHIT1, ANKRD20A2P, TOPORS, TNFAIP8, SOCS5, P2RY13, GSTA1, TIMP1, PDP1, ITGA1, EGLN3, SOD2, ZNF300P1, UBE2Q2

Down-regulated or lower (177):
TP53I3, LOC729732, SFTA2, C5AR1, MCEMP1, ABCA3, SERPIND1, FPR2, MSR1, ACSL4, ADAT1, LPCAT1, ACAT2, DFFB, IGFBP6, STEAP4, HPGDS, SCGB3A2, AQP3, TBC1D2, BHLHE40, RHBDD2, TMEM74B, POLR2J2, EP300-AS1,
HP, ROS1, FABP4, ICAM4, LINC00537, SLC50A1, GDF15, CTSV, CES1, SGMS2, PGC, IMPA2, ERP27, TNNI2, TMEM213, DUOXA1, SCD, CORO2A, LOC100507487, PEBP4, SHISA2, TREM1, ACP5, ACOT2, NNMT,
CHI3L2, PILRB, ICAM5, CYP51A1, NCF4, C9orf152, SPINK5, APOLD1, ZNF165, ZFP36, ZNF431, SFTPA2, NEAT1, SLC19A3, BEX2, MSMO1, FGG, ALOX15B, SPOCD1, EPHA2, UAP1L1, OSCAR, ASPSCR1, ADGRE1, ALOX5,
CLDN7, SLC11A1, MYADM, RASEF, TM7SF2, SFTA1P, MICAL2, ELAPOR2, BABAM2-AS1, LRRC75A, GKN2, ABCA7, ALDH1A2, ALPL, DHCR7, FABP3, CXCL5, CAPN3, KRT18, IL6, DMBT1, CD101, SAT2, CFI, SLC16A5,
PPP1R14C, MIR22HG, NQO2, ELF5, CRYM, MFAP5, PON3, ALOX5AP, CEACAM5, CPB2, OASL, HLA-DRB4, PPBP, CTSLP8, PAX8-AS1, PLA2G1B, CLDN2, MMP19, GLDN, CXCL16, PRODH, SLC6A20, PPARG, CH25H, PCOLCE2,
CAPN8, FOSB, MATCAP1, CXCL17, GAA, SNX25, SLC18A2, ICAM1, MFSD2A, RETN, CD163, CCN1, CLTRN, THBS1, HHIP, PRAM1, OSR1, NPC1, HMGCS1, LOC100133660, CCL24, ADTRP, NPIPB15, CCL18, APBB3,
ACADVL, RBP4, DEFB1, PELI1, PRR5-ARHGAP8, SLC34A2, SPSB2, OLR1, PNPLA6, AREG, PRSS21, S100P, ZDHHC11, CRIP1, VSIG4, HAS1, IGFBP2, SLC26A9, SYBU, HOOK2, SFN, DMKN, SNHG12, CHKA, TNFSF12-TNFSF13,
LY6G5B, ABCG1

Study: GSE16538
